Organism: Homo sapiens
Source: Enrichr library Ligand Perturbations from GEO
Set type: genes differentially expressed after treatment with a ligand
Resource: http://www.ncbi.nlm.nih.gov/geo/

Up-regulated or higher (296):
HSPA8, SNRPD3, CHMP2A, EDF1, RT1-CE16, LOC100912383, MYCBP2, OST4, USP14, NDFIP2, UBA2, SND1, NPDC1, ECI1, ARPC5, TP53INP2, SEZ6, NFKBIA, LOC102556004, GABRA2, PSMC5, ARG1, CDC42EP3, ZFAND2A, ERAP1,
CXCL11, SPINT2, MICALL2, ABCG3L4, MAPKAPK2, IGF1R, PSME1, UBB, FUCA1, TMEM130, BACE2, CKMT1B, RELT, MT-CO2, VCP, YWHAH, MPND, DDX39B, SPINT1, GLRX3, CLIC2, LOC100360150, PSMA1, LSR, CHMP5,
LGALS9, BST2, RGD1310352, CITED2, SPOCK1, NFKB2, MT1A, MT-CO1, ZWINT, HEXA, RBM47, RPL10, RET, ZCCHC18, LMBRD1, ZC3H12A, ATP11A, NDFIP1, SLC37A1, STAP2, IAPP, SQSTM1, PACC1, TRIM5, GPR37,
FAU, MAGED1, TXN, STX7, CLTC, TRPC6, LAMP2, ACSL4, FTH1, TMEM45A, FAM20C, NFKB1, CFAP144P1, SLC35F5, POMP, B2M, TMT1A, MGST1, PGRMC1, SCG2, DIO2, FNDC3B, LRP11, CTDSP2, LOC498750,
TUSC3, GOLGA7, RPL17, SNHG4, RGD1310127, IRF1, EEF1A1, LOC100360491, RBM42, NDUFA1, RPL37, PTPN18, LTB, LOC102549726, CGRRF1, CXCL16, MORF4L2, SWI5, CLIC1, LOC100912446, INS1, MVP, LOC100363783, NUB1, MRFAP1,
AP1S2, PSMC2, APH1A, RAP1GAP2, ATP5F1E, RNF115, IGFBP7, EIF3F, RGD1562079, ALDOA, NMT1, CCT5, TMEM252, NFKBIZ, PSMA7, ALCAM, PABPC1, KDELR1, NR2F2, ARHGAP8, CASP4, DHX32, SYVN1, ITM2B, LY6E,
RIPK4, LOC100911177, GHITM, SUN2, PSME2, CIB1, PSMD2, PSMB9, F11R, EMC4, PDIA3, SLC38A2, TMEM59, ODC1, TCERG1L, MAPK6, LOC688637, LGALS3BP, PCSK1N, THTPA, LOC500956, GUCY2C, DCAF12, IL13RA1, MANBA,
SOD2, HSPA5, LTBR, SLC2A2, TSPYL1, PCSK2, TLCD4, HDAC11, HS2ST1, SLC39A1, CACNB3, RAB11FIP4, TCAF2, SDC4, NRP1, DDC, NUP210, CXCL1, PSAP, TACC2, IFI27, RPL34, GRN, UBC, PARP8,
SAT1, PNRC1, RRAS2, GRAMD2B, H2AZ1, VDAC1, LASP1, TNIP1, ARF4, CADM1, ANKRD10, PDCD10, SULT1D1P, CHGB, TMED9, LRRC42, CSTF2T, UBE2E3, PBLD1, GPR85, P8, ISG20, RIPK2, IL13RA2, PIM2,
RPS6KA6, PSMB10, RPL27, PCBP1, TSLIG3A, SLC11A2, BTG1, TRAFD1, PCP4, NET1, NT5E, GC, DISP2, PSMA5, LRP4, PSMB4, RTN4, SERINC1, HOPX, DHX9, OTULINL, LOC678880, FRMD8, EXOC6, GADD45A,
RNASET2, ATP6V0E2, DZIP1L, CABLES2, ANKFY1, RT1-M3-1, CXCL10, HTRA2, SEC11A, SRRM2, S100A5, RNF14, BIRC3, ARRDC1, NDUFA8, IGFBP3, PDZK1IP1, UBD, CXCL2, CALB1, UBE2H, NPTN, AKIRIN1, ATP2A3, B3GALNT1,
SLC25A4, ATP1B1, S100A10, TSC22D3, PSMB8, SERINC3, GBP2, WRNIP1, DCTN1, RGD1565641, STING1, SRI, RGD1309540, WARS1, CYB5A, SEMA4A, LOC686120, PSMA6, RCL1, RPL13A, LOC100910973

Down-regulated or lower (304):
PKM, ELOB, EIF3A, EIF4EBP2, CCNB1, MCM6, RGD1307929, ARHGAP11A, LOC501091, EGR1, PRLR, DNAJC19, KPNA2, NSUN2, RRM1, QDPR, HNRNPA0, YWHAZ, GLO1, UQCRB, MSMO1, SUOX, SLC25A1, MCM4, CCND2,
PFDN1, DYNLT1, NME1, PIK3C2A, RGD1563348, CALML4, RPS9, CDK2AP1, SNRPN, RPS2, SSR4, UMPS, CAND1, PDCD5, CCDC61, KNSTRN, ATP5F1B, HNRNPAB, SRSF5, FKBP1A, TFDP1, OAZ1, CALM2, NNAT, CD164,
CENPF, PCNA, GCG, HMMR, CDC50A, GAST, CNOT6, APP, ID1, ANAPC5, RPS27A, RPS3, ATP5MC2, BEX4, COX5B, NKX6-1, RPA3, MID1IP1, DEPDC1, LDB1, PCBP2, PRPH, ARL3, MIF, GLUD1,
GSTO1, UQCRH, HADH, RGD1566052, NUSAP1, DDX3X, PRC1, PCBD1, HMGB2, PLP2, TM2D1, CYB5R3, LOC100910996, TMBIM6, FGL2, XPO1, NUF2, LOC691995, HNRNPA3, TMED2, NFS1, RCAN1, SMC2, MARK3, HSP90AA1,
STC1, EIF2S2, HMGN5B, MAPRE1, SNCB, RACGAP1, KRAS, AKAP7, PTMA, RTN3, HSPE1, CDKN3, MATR3, ATP5MC3, UBE2D3, PTTG1, CFL1, NEDD8, TM4SF4, NDUFC2, RC3H2, BAD, ZFR, RRM2, NHERF1,
LSM5, HNRNPA2B1, GDE1, CD63, RHOA, VKORC1, OPN3, SET, YBX1, EIF4A1, CYP51A1, LOC363306, LOC688869, GRAMD1C, RESP18, DEK, CALM1, PIN1, CKAP2, ZH16, MT-ND2, ASNS, SUMO2, SRSF2, ATP1A1,
CYCS, NUCB2, AP1S1, TUBA1C, NDUFC1, H2AJ, SELENOT, AP3S1, RNASEK, CNIH1, HSD17B12, PRDX1, SLC9D1, CHCHD10, VGF, HNRNPU, EMC2, ACO2, ATP5F1A, RPLP0, RPL32, CACNA2D1, G0S2, SNAP25, ENTPD3,
CORO1C, DNAJC6, NDUFA12, ATP5PD, TRA2B, UBE2L3, LOC683077, DHCR24, RPS5, KIF11, PREPL, LOC100360056, DUT, UBE2C, ACLY, NDUFB1, DHFR, CSRP2, NME3, MAPT, NME2, NSG1, TOP2A, SYT5, ETV1,
REEP5, PLGRKT, PKIB, PCLAF, PRIM1, CCNI, GNAS, MRPL27, STMN1, DYNLL1, UBE2S, ECT2, PLCXD3, TBCA, REEP3, RAP1A, PPP1CA, MRPS12, LOC100362049, YWHAQ, RPL8, AMBP, PPP2R5C, KLF10, RPS19,
NPY, MKI67, GAPDH, CDK1, GARS1, SLC12A2, FABP5, KIF20B, UBL3, NRSN1, OXR1, CPNE9, TEAD1, PRNP, ETNK1, ENO1, HNRNPH1, MRPL18, CALM3, SEPTIN9, AP2A2, NCBP1, NSA2, GNB2, RGD1306058,
ALDOB, NUCLEOLIN, ACTB, CENPK, SERBP1, CSNK2B, HMGN1, CST6, DCTN3, BANF1, CS, CCK, RAD21, LRRC73, TMEM109, RPS15, SPCS3, KIT, SETD8-PS1, COMT, NDUFB6, CHGA, GOT1, DBI, RSRC1,
PPIA, SKP1, EEF1B2, RASSF3, PBX3, POLR2G, UCP2, EIF4G2, NEDD4, SLC25A5, ARHGDIG, SSR2, NDUFB9, MTCH1, TPM4, HSPD1, SQLE, CYC1, HNRNPC, ZFP706, FAM111A, SORCS2, RAMP1, TMEM98, TXNIP,
RPSA, CCNA2, ATP5MF, RPL15

Set: Interleukin 1β_rat_insulinoma cell line (Pdx1 overexpression)_GDS4332_ligand:204
Study: GDS4332
